EIF2AK1 knockdown 96h HT29
Homo sapiens, Enrichr library L1000 Kinase and GPCR Perturbations

Set type: genes differentially expressed after knockdown, knockout, mutation or overexpression of the named gene
Resource: https://clue.io/

Up-regulated or higher (300):
N4BP3, MAGEB4, MYO3A, UBR4, FOXD3, KIR3DL1, ATXN8OS, IL3, COQ8B, PSKH1, LCOR, HSP90B1, NCOR2, HTR6, TAS2R10, CEP290, CNKSR2, SMARCD1, SZRD1, SIX5, KIR2DL4, CDK7, PAX9, CENPT, TOP3B,
RAD21L1, SDK2, CRYBG2, NDOR1, BAIAP3, DGKB, EPB41L1, OPRD1, WNT6, MROH9, TAS2R14, RAB40AL, FER1L4, ARHGEF11, ARNT, INPP4A, AKIRIN2-AS1, TRIM46, ZNF254, THRA, LIPA, PHYHIP, IL9R, RAB28, ZNF143,
BTNL2, AVPR1A, MIR600HG, ZNF74, GPR135, EML3, KLRF1, PCID2, VENTXP1, NECTIN1, ARHGEF16, SYT12, PIK3R2, MUC8, ASIC3, KLF8, GON4L, ACIN1, GUCA1B, CIAO3, APBB2, RPS3A, LRRN2, KRTAP5-8, TAFAZZIN,
UNC5C, KIR2DS2, C22orf46P, PHLDB1, RPS3, KCNA4, KCNK7, SDHC, KRT35, GRIN1, GARNL3, TREH, ZNF335, RPL24, SCCPDH, CCDC30, PDE6G, TFAP2A, PYHIN1, KRTAP5-9, SLC16A8, RPL6, KLF17P1, COL19A1, ATP8B3,
CEBPE, CBX8, EBP, KIR3DS1, RAB11FIP2, B3GALT1, MUC3A, ESRRB, MED12, PPBPP2, GOLGA8G, KIFC3, SPAG11A, CDYL, RAB5B, XCR1, DRD2, KRTAP2-4, HNF1B, LOC100287483, CCDC181, DYRK1B, TAF7L, NCR1, CDH20,
LARGE1, SPATA6L, AGRN, SNX7, NPAP1, RPS10, NAALAD2, NME8, MPG, CRYGA, SBF1, PLEKHG6, SEMA7A, TAS2R8, RPL4, NOTCH1, HCN4, ST8SIA2, SRCAP, DRD5, TPT1, RPS6, DNM2, ITGAE, HRH3,
NYX, TBX6, NR2F6, IDUA, H3C6, PPP2R5A, DLGAP4, PTPRB, SOX2, FNDC8, ZNF749, GTF2A2, RPS27, SENP6, KIR2DL3, CDK13, NXPH4, KIR2DL2, HOXB8, RHEB, NDST1, FNDC11, FES, TAF4, CCZ1,
KRT36, GRIK3, PGRMC1, KSR1, EHD2, OR2J3, WIZ, TECTA, ZBTB7B, A4GALT, ADCY10, KPLCE, JAK3, YWHAH-AS1, PRDM5, C5AR2, OTOF, ARHGAP35, TRIM17, ZSCAN5A, TRIP10, KIR2DS5, DOCK6, TSSK1B, CSNK1G2,
CAPN11, SPAG4, MYLK, ADAMTS7, HR44, EXTL1, MPC2, NFATC4, RPL19, ADAM30, MINK1, N4BP1, COPE, PPP5C, APOL5, MED14, RPL13A, CDHR1, RNF126, DTX3, SFSWAP, CRYBA4, SNCG, PEX19, ZNF75D,
GJA9, OMP, KRT19P2, RBMXL2, GPR25, PCYT1B, CIC, SP3P, PPP2R1A, HTR4, KLRD1, RBMY2FP, SIK2, NCLN, GRIP1, KIAA0509, RPS2P45, TUBA8, GPX5, MAML3, LY6G6E, RPS13, CD160, ACR, MAGEL2,
IQSEC2, HIF3A, PLXNB1, IZUMO4, S1PR5, FGFR2, SLC9A5, CHRNA4, BAIAP2L2, OR7C2, GSK3A, SLC2A6, MLL4, CHRNE, CEP350, BAIAP2, CNTLN, KIR2DS3, TLN2, IFNA4, RXFP3, CRCP, SCN11A, AFF3, RPRM,
GIPR, RPL9, HTR7P1, ARVCF, TRPC7, RPL7, TNK2, GP9, HOXC5, SLC26A1, TNS2, SPICE1, SPATA31C2, ARHGAP1, ZNF492, MVK, P2RX2, RYR2, RAPGEFL1, RPL41, NPVF, ITSN1, CACNA1I, PCDH11Y, DLX4

Down-regulated or lower (300):
ABO, ADAM20, ADGRF1, ADSL, AIPL1, ANKRD1, ANKRD36BP2, ANTXR1, AP3S2, ARF6, ARMH3, ARR3, ASCC3, ASMT, ATF7, ATG3, ATP6V0A2, ATXN3, BAG3, BAG4, BIN3-IT1, BRCA1, BRMS1, CA5A, CA5BP1,
CCDC57, CCND3, CCT8, CD28, CD2BP2, CD40LG, CDADC1, CDC25A, CDC25B, CDK6, CELF1, CFAP70, CHD5, CHRNB3, CISD1, CLCN1, CLDN14, CLUHP3, CNDP2, CNGB1, CNOT9, CNTNAP3B, CRYBB2P1, CRYGC, CYP2U1,
CYSLTR2, CYTH1, DCAF4, DCAKD, DCHS2, DDX10, DENND1B, DGCR5, DGKE, DMAC2L, DMC1, DNASE2, DNPEP, DOLK, DSTYK, EIF4EBP1, EIF5, EIF5A2, ELK4, EMX1, ENOPH1, ENOX1, EPHA5, EPM2A, ETV3,
EXOG, EXOSC2, EXOSC7, FBXO28, FBXW10B, FGF1, FMO5, FXN, G3BP1, GABRA3, GCC1, GDNF, GLRA1, GNL3L, GNRHR, GOSR2, GPR50, GRIA1, GRIK1, GRM1, GSPT1, H2BC13, H4C13, HDAC6, HERC3,
HEXA-AS1, HFE, HHAT, HK1, HLA-DRB4, HLF, HNRNPA3P1, HNRNPD, HNRNPM, HNRNPU, HSPA4, HUS1, IFNA6, IGLV6-57, IL27RA, ILKAP, IMP4, IQCH, IST1, IVD, JMJD6, KCNAB3, KCTD2, KHDRBS1, KIAA0319,
KIR3DX1, KLHL18, KLHL35, LAX1, LOC100131298, LOC100131510, LOC100134713, LOC399904, LOC644450, LONRF3, MAGEC2, MCF2L2, MCHR1, MED18, MFAP3, MKRN7P, MMP20, MOCS3, MRM2, MS4A2, MSL3, MTHFR, MTRF1L, MYEF2, MYO7B,
NBR2, NDUFAF5, NEUROD2, NEUROD4, NFATC2IP, NFYA, NIPAL3, NKX2-5, NOL10, NPHS1, NSDHL, NUP153, NUP50, NUP85, OPRK1, OPRM1, OR10J1, OR11A1, OR2J2, OXA1L, PACC1, PAK2, PBOV1, PCLO, PCMT1,
PDCD2, PDE6A, PDK3, PFDN6, PHAF1, PHC3, PHGDH, PIK3R4, PLAC4, PLPBP, PMM2, POLDIP2, PPP2CA, PRDM11, PRKAR2A, PRKCA, PRO2012, PSMD9, PSME2, PTPN1, PYGO1, QPCTL, RAE1, RARS2, RASGRF1,
RBBP9, RCAN3, RECQL5, REPS1, RETREG2, REXO4, RGS7, RHBG, RMDN1, RNASEH1, RNMT, RPGRIP1, RPIA, RPL39, RPLP0, RPS23, RREB1, RRP7A, RRP8, RTCA, S100A6, SAFB, SARDH, SCIN, SCN10A,
SCN7A, SCNN1G, SEMA4F, SENP5, SERPINA10, SLC11A2, SLC12A4, SLC19A4P, SLC24A1, SLC25A30, SLC25A38, SLC28A2, SLC49A3, SLC5A4, SLC66A3, SMAD9, SMIM2, SOS2, SPACA1, SPAM1, SRRT, SSTR5, ST20, ST3GAL2, ST7L,
STK25, STXBP5L, SULT4A1, SUN1, SUZ12, TACO1, TAF4B, TAP2, TCOF1, TEP1, TESPA1, TEX28, THADA, TIMM17A, TMF1, TNPO3, TOE1, TOP3A, TRANK1, TSC22D2, TTC27, TTTY2, TXNRD3, UBIAD1, URB1,
USP1, USP22, VAC14, WDR4, WDR43, WRNIP1, XYLB, YIPF1, YIPF4, YOD1, YY1, YY2, ZBTB33, ZIC4, ZNF343, ZNF440, ZNF460, ZNF484, ZNF549, ZNF613, ZNF639, ZNF764, ZNF79, ZNF81, ZNF839
